Gene list: AB-71-VZ28_0.01uM
Species: Homo sapiens
Database: Harmonizome dataset NIBR DRUG-seq U2OS MoA Box Gene Expression Profiles
Description: Dose=0.01uM, Albuterol, beta2-Adrenoceptor Agonists targeting ADRB2 (Novartis, 2083)
Link: https://pubchem.ncbi.nlm.nih.gov/compound/2083
Set type: drug perturbation
Association: gene-drug perturbation associations by differential expression of gene following drug perturbation
Measurement: gene expression by RNA-seq

Increased expression (14):
GAPDH, PPDPF, RPL31, LSM7, SPCS1, PRRX2, TBCB, PGP, RHOG, GET3, NSMCE1, UBB, GPS1, DFFA

Decreased expression (8):
RPS12 ATP6AP1 FDX1 HERC4 LRRC37B DNAJA2 TSHZ3 TMED2
